C19orf47
Homo sapiens, CM4AI KOLF21J CRISPRi Gene Perturbation Atlas, Harmonizome

Up-regulated genes (218):
ZIC5, IL23R, CFAP97D2, RASGEF1A, DSC1, DDX3X, PTGIR, TLR8, UTS2, CTTN, LRRC71, HRH4, CLCA1, MPP4, ASCL3, SRL, HDIP1, CILP, MORN5, FOXN4, DMTN, OR10A6, IGSF23, C1QTNF9, PRRX1,
PERM1, LRRC74A, FGF7, DLL4, CTXND2, INSRR, HBZ, SAA1, DCAF4L1, HEPN1, TLR6, HHLA2, TAS2R41, CCDC198, CEP295NL, ADAD2, TMSB4X, GALNT8, CYP27B1, SULF1, AIFM3, PIK3C2B, COX7B2, HBA1, C10orf67,
GATA5, ADGRG1, B3GNT6, MISP, FLRT3, CDSN, LPO, EXOC3L4, AIPL1, MRM2, PADI1, PCDHGB4, TAS1R1, FBXO2, CCN6, SLC7A4, CEP250, KCND3, SEC14L3, PCDHGB3, VPS28, PRAG1, THEM5, UGT2B4, RGR,
KCNK16, H3C14, MCHR1, ISLR2, EVPL, SIRPB1, PKM, NACA2, PRM1, RNF31, TBC1D21, CBLN2, TACC3, BFSP2, MYOZ2, TXNDC2, SPDYE8, OR5A1, KLK5, CDS2, PRPF38B, LOC124903233, PRXL2C, UCP3, FCRLB,
RSRP1, ECD, SFTPB, RBP7, SPATS1, KCNA1, QTRT1, RGPD1, TUBA3E, SPATA25, APMAP, FSCN2, C2orf66, SCIN, LGALS12, OR10H5, RAB23, TPRX1, FGF21, CSAG3, TNFRSF6B, TEX53, ERCC6L2, CALM3, JAML,
TNFRSF14, INO80D, INF2, ANKRD16, AQP1, NCF1, RARRES2, PNMA6F, FGD2, CCDC27, NCAN, ATOH1, P2RY2, ABCA8, C4BPA, OR1C1, MUC5B, PLPP4, TMEM150B, DENND1C, SERPINA11, NKAIN4, CIMAP1D, SF3A2, HCAR2,
PODN, ZSWIM2, OLAH, RGSL1, HIGD2B, ZBTB39, SAA4, LRP3, MT1G, LAMP3, SCRT2, LIN7A, SLC22A16, RAB7B, FOXG1, GINS4, INSIG2, ASB10, CHCHD2, DMBX1, ELL3, CARMIL3, ECM1, RTBDN, FBXL8,
KRT15, DNAH3, PRDM12, OR52E5, HSPB9, ATG101, MFAP3, TCF4, MAGEB1, EXOC1L, CLDN34, SPMAP2L, CFAP97, TRMT11, PRR23A, BCL2L1, SPINK6, C1orf146, NHERF2, GNG13, TZMP1, CELA2A, LRCOL1, TNFSF8, RGS21,
SLC22A10, HID1, GPR26, CAPSL, CYTH2, COG8, THUMPD2, THPO, TLR7, TRIM29, C8orf90, CCDC190, ZNF789, TEX101, SNX19, NUDT6, OIT3, FN3KRP
